Gene list: Naloxone-76 mg/kg in Saline-Rat-Liver-1d
Species: Rattus norvegicus
Database: Enrichr library DrugMatrix
Set type: genes differentially expressed in rat or human cells and tissues after a compound
Resource: https://ntp.niehs.nih.gov/drugmatrix/

Up-regulated or higher (327):
Abcb11, Abcc2, Acaa2, Acadl, Acadm, Acads, Acox2, Acsl1, Adra2b, Ahcy, Akr1c14, Akr7a3, Alad, Alcam, Amacr, Ang, Anp32a, Aox1, Apoa2, Apoe, Araf, Arg1, As3mt, Asgr1, Asgr2,
Atg12, Atosa, Atp5f1c, Atp5mc1, Atp5mc2, Atp5mf, Atp6v0b, Azgp1, Baat, Babam2, Bach1, Banf1, C1s, C3, C4bpa, C4bpb, C5h1orf210, C5l1, Capn15, Cavin3, Cbs, Ccdc80, Ccl22, Ccl6, Cd302,
Cdc50a, Cdh17, Cdo1, Cebpa, Ces1c, CES5, Cfap20, Cfi, Chpt1, Churc1, Cib1, Cib2, Clcn1, Clec4f, Clic2, Clta, Cmbl, Commd6, Cops4, Cops9, Cox7b, Cp, Cpq, Cpt1a, Cpt2,
Creg1, Ctsh, Cyp2e1, Cyp3a18, Cyp3a23-3a1, Cyp4f6, Cyp8b1, Dao, Dcxr, Ddx42, Decr1, Diaph1, Dmgdh, Dnaja2, Dnajb9, Dpp4, Dpyd, Dstn, Dusp11, Ebpl, Echdc2, Echs1, Eci3, Eef2, Ei24,
Emc3, Enpp2, Ephx1, Esd, Etfb, F5, Fabp7, Fahd2a, Fam120a, Fbp1, Fbxo9, Fgb, Fmo3, Ftcd, Fth1, Gamt, Gch1, Gckr, Gclm, Gdf15, Ghr, Gjb1, Glod5, Glrx3, Glyatl2,
Gne, Gnmt, Grpel1, Gstm1, Gsta3, Gstt3, Guk1, Hacl1, Hadh, Hadhb, Hao2, Hdip1, Herpud1, Hibadh, Hif1a, Hmga2, Hmgb1, Hp, Hsd17b10, Hsd17b2, Hspa5, Hspa8, Ibsp, Icam1, Idi1, Ifngr1,
Inpp5d, Isca2, Itih3, Itih4, Jade1, Kcnt1, Kdelr1, Khdc4, Klf9, Kmo, Kmt2b, Kptn, Krcc1, Lamp2, Lamtor2, Lcat, Lgals8, Lipc, LOC679725, Ltap1, Lypla1, Maob, Map2k5, Marchf6, Masp2,
Mcee, Med21, Mgat2, Mgat4b, Mgmt, Mgst1, Mpc1, Mrpl14, Mrpl32, Mrpl9, Mrps23, Mrps33, Mrps35, Msmo1, Msrb1, Mtss1, Naxd, Ndfip1, Ndst2, Ndufb10, Ndufb8, Ndufs2, Ndufs7, Nedd4, Nedd4l,
Nfe2l2, Nipsnap3a, Nit2, Nlgn2, Nme2, Nop10, Nr0b2, Nudt7, Oas1k, Orm1, Osgin1, Papolb, Pccb, Pdk1, Pfdn2, Pgcka1, Pgrmc1, Pigu, Plg, Plpbp, Plpp3, Pc, Pold4, Polg2, Pop5,
Popdc2, Ppp1ca, Prdx4, Proc, Psma5, Psmb10, Psmb4, Psmb7, Psme1, Psme4, Ptpn21, Pxmp4, Rarres2, Rbis, Rbp1, Rcl1, Reep6, Retreg1, Retsat, RGD1309362, RGD1563521, Rhoa, Rida, Rmdn3, Rmi1,
Rmnd5a, Rnase4, Rnaset2, Rnf130, Rpl10, Rpl32, Rpl35a, Rpl6, Rps17, Rps20, Rps7-ps20, Rpsa, Sdc2, Sdf2l1, Sds, Selenbp1, Selenow, Septin2, Serpina10, Serpina3c, Serpina3m, Serpina3n, Serping1, Sertad1, Slc10a1,
Slc25a3, Slc25a30, Slc25a33, Slc37a4, Slc39a8, Smpdl3a, Sod1, Sqor, Srd5a1, Srd5a2, Stac3, Strn, Suclg1, Sult1a1, SULT1C1, Sult1e1, Sult2a1, Tceal8, Tfam, Thpol1, Timm10, Tmbim6, Tmem205, Tmem256, Tmem53,
Tmem97, Tmlhe, Tnf, Trir, Ttn, Ube2b, Ube2l6, Ubl3, Ugdh, Ugp2, Ugt2b15, Upb1, Urod, Use1, Vdac2, Vdac3, Vegfa, Vps29, Vtn, Wbp2, Yipf1, Zbtb7a, Zdhhc16, Zfand6, Zfp260,
Zfx

Down-regulated or lower (273):
C2, Mrpl28, Ttc13, Pitpnb, Arhgef28, Cideb, Ndufb5, Larp4b, G0s2, Alas2, Cd74, Marveld1, Tubb4b, Dusp2, Acly, Gucy1b2, Ppa1, Rbm8a, Col4a1, Pnrc1, Cisd1, Adss2, Pnp, Mal2, Cbr4,
Plbd2, Pnrc2, Atp5po, Alb, Hnrnpm, Depp1, Cdc42, Tmed9, RGD1565889, Inmt, Tspan12, Cxcl12, Pts, Rpl39, Ak3, Fmo1, Phb2, Arf4, Adh1c, Bmal1, Notch2, Pklr, Prodh2, Pon1, Aqp5,
Rrp7a, Dapk1, Atp1b1, Bsg, Rnasek, Sigmar1, Pabir1, Apcs, Mtarc2, Ubqln1, Rpl10a, Rpl12, Rab38, Rps6, Comt, Psma2, Psma6, Prelid1, Srsf5, Lage3, Dhrs1, Tsc22d1, Adipor2, Hrg, Cd14,
Sumo3, Tnfsf12, Apoa1, Gc, Hpn, Rdh11, Tmem176a, Nr1h4, Rps3a, Fasn, Mpst, Rps11, Tat, Npc2, Mag, Gars1, Serpind1, Lyve1, Tspan31, Acox1, Calm3, C13h1orf115, Wfdc2, Tacr1, Immt,
Adtrp, Ccdc59, Gda, Gsta2, Glul, Tent2, Rps8, Grhpr, Ca3, Mrps7, Mdh1, Ndufb11, Tpt1, Ube2z, Ccdc47, Nipsnap1, Prodh1, Aldh3a2, Cyp7a1, Nomo1, Psma4, Atp5mc3, Prph, Txnip, Pttg1ip,
G6pc1, Kank1, Atp5f1a, Abhd14b, Mrps24, Vkorc1, Slc16a1, Cyp2c22, Osbpl9, Rnf19a, Uqcrc2, Pecr, Pigr, Pah, Cyp1a2, A2m, Eif4g2, Akap4, Mrpl15, LOC685548, Cyp2a2, Pck1, Rab5if, RT1-Da, Fam98a,
Gnb1, Bzw1, St3gal6, Ppp1r3c, Cdh1, P4hb, Sc5d, Sparc, Tmed7, Afg3l2, Ceacam1, Eef1b2, Adi1, Tollip, Tmed10, Crot, Rpl23, C9, Dars1, Akr1d1, Clpx, Uqcrh, Clk4, Col18a1, Ndufv2,
Pemt, Lrp1, Fbxw5, Tubb5, Fetub, Mdh2, Gdi2, Scp2, Pmvk, Abcc6, Agl, Ddx27, Mrps5, Acaa1b, Mtch2, Sec11a, Tln2, Timm8a1, Cyb5a, Nrep, Smpd1, Dynll1, Tst, Acsl4, Pkig,
Fst, Mrpl42, Slc19a2, Mtarc1, Lamtor1, Haao, RGD1561181, Dpys, Nedd8, Tcp1, LOC120101643, Abtb2, Sec22b, G3bp2, Atp13a1, Rps19, Kcna2, Apoc1, Trap1, Apoa5, Prdx2, Cxxc5, F10, Cox7a2l, Slc25a25,
Agxt2, Mtpn, Rack1, Smad5, Kynu, Lhpp, Hsd17b6, Gbe1, Mrpl17, Dynlt3, Insig2, Cope, Ldha, Bkgd, Slc22a18, Thada, Pdia3, Cpn1, Gldc, C1qbp, Me1, Acsl3, Sptbn1, Hspe1, Arhgef19,
Gstp1, Nptxr, Carhsp1, Dab2ip, Bckdhb, Spcs3, Gspt1, Hnrnpk, Psmc1, Canx, RGD1564906, Avpr1a, Dio1, LOC498277, Tram1, Psmd11, Tmpo, Spp2, Nsdhl, Ndufa5, Mrfap1, Tprg1l, Sf3b2
